# Genes Changed In The Heart Of Dox Treated FRDAkd Mice At 16 Wk GSE98790

Organism: Mus musculus
Source: Enrichr library HDSigDB Mouse 2021
Set type: gene signatures collected for Huntington's disease research
Resource: https://www.hdinhd.org/

Genes (1037):
Abat, Abcb8, Abcc3, Abcc5, Abcc8, Abcc9, Abhd5, Abhd8, Abi1, Ablim2, Acads, Acat2, Acer3, Acsl5, Acsl6, Acss1, Acss2, Actb, Actn1, Actr3, Acvr2b, Acy1, Acy3, Adam19, Adam8,
Adam9, Adamts2, Adamts5, Adcy6, Adgre1, Adprhl1, Aebp1, Afmid, Agtrap, Ahnak2, Aif1, Ak3, Akap1, Akap6, Akap7, Akap8l, Akr1a1, Aldh1a2, Aldh3b1, Aldh4a1, Aldh5a1, Alg5, Alox5ap, Amigo2, Amz2,
Anapc16, Angptl2, Ank1, Ankrd1, Anln, Ano10, Ano4, Anpep, Antxr1, Anxa1, Anxa2, Anxa3, Anxa5, Aopep, Ap5s1, Apaf1, Apip, Apod, Apoe, Aqp1, Aqp7, Arf6, Arg1, Arhgap24, Arhgap30,
Arhgap45, Arhgdib, Arhgef15, Arhgef19, Arl11, Arl6ip1, Armcx2, Arpc1b, Arpc3, Arpc4, Arpc5, Arrb2, Arrdc4, Art4, Art5, Asah1, Asb10, Asb13, Asb2, Ate1, Atf4, Atp1b3, Atp6ap2, Atp6v1a, Atp6v1h,
Atp8b1, Atpaf2, Atxn2, AW551984, Axl, B9d1, Bag3, Bag6, Bcat1, Bcat2, Bckdha, Bckdk, Bgn, Bhlhe40, Bicc1, Bin1, Birc5, Blcap, Blvrb, Bmp1, Bmper, Bola2, Brix1, Btk, Bud31,
C1qa, C1qb, C1qc, C1qtnf12, C1qtnf4, C4b, Cacfd1, Calcoco1, Calm2, Camk2a, Camk2b, Camk2n1, Camta2, Capg, Casp1, Casp4, Cavin3, Cavin4, Cbfb, Cbr1, Cbr3, Ccdc117, Ccdc80, Ccl2, Ccl3,
Ccl4, Ccl7, Ccl8, Ccn4, Ccn5, Ccnb1, Ccr5, Ccser2, Cd248, Cd300ld4, Cd300lg, Cd44, Cd52, Cd53, Cd63, Cd68, Cd84, Cd86, Cdc14b, Cdc20, Cdc42, Cdc42se1, Cdca3, Cdca4, Cdca7,
Cdh13, Cdk1, Cdk16, Cdk2, Cdk5rap1, Cdkn1c, Cdnf, Cdr2, Cds1, Cdt1, Cep112, Cep85, Cercam, Cers2, Cfdp1, Cfp, Ch25h, Chpt1, Chsy1, Cib1, Cib2, Cibar1, Cidea, Cisd1, Cklf,
Ckm, Clcn3, Clec4d, Clec7a, Clic5, Clptm1, Clta, Cmpk1, Cmtm3, Cmtm7, Cnn3, Cnst, Coa5, Cog6, Col16a1, Col1a2, Col3a1, Col4a2, Col5a1, Col6a1, Colgalt1, Coq3, Coq9, Coro1a, Coro1b,
Coro1c, Coro6, Cotl1, Cox10, Cox7a2, Cp, Crat, Cryba4, Csf1, Csrp1, Cstb, Ctf1, Ctnnal1, Ctsb, Ctsc, Ctsh, Ctsk, Ctsz, Cxcl16, Cxcl3, Cyb561, Cyba, Cycs, Cyfip2, Cygb,
Dab2, Dap, Dcaf13, Dcakd, Dcn, Dct, Dcun1d2, Dcxr, Ddo, Ddrgk1, Dele1, Dennd3, Depp1, Dgat2, Dgcr6, Dhdh, Dhx15, Dhx32, Dmac2, Dnaja4, Dnajb2, Dnmt3l, Dpep2, Dpp7, Dpp8,
Dpy30, Dpysl3, Dpysl4, Drc8, Dtymk, Dusp1, Dusp28, Dynll1, E2f1, Ebpl, Echdc2, Ecm1, Ednrb, Eef1a2, Eef1e1, Eef2, Efemp2, Efnb3, Egln1, Egln3, Egr1, Ehd1, Eif4a1, Eif4a2, Eif4ebp1,
Eif6, Elovl1, Eml1, Emp1, Emp3, Endod1, Eno3, Enpp1, Entpd4, Entpd5, Epas1, Esm1, Esrra, Esrrb, Esyt1, Etfb, Ethe1, Evi2a, Extl1, F13a1, F2r, Faap20, Fah, Fahd2a, Fam111a,
Fam114a1, Fam131a, Fam220a, Fam234a, Fam76a, Fastk, Fblim1, Fbln2, Fbxl22, Fbxo31, Fbxo44, Fcf1, Fcgr2b, Fen1, Fgl2, Fhl1, Fhod3, Fitm1, Fitm2, Fkbp10, Fkbp11, Fkbp4, Flad1, Flcn, Flna,
Flt1, Flvcr2, Fmo1, Fn3k, Fndc5, Folr2, Foxn3, Foxred1, Frzb, Fscn1, Fsd2, Fstl1, Fxn, Fxyd5, Fxyd6, Gaa, Gab1, Gask1b, Gatb, Gcdh, Gchfr, Gclm, Gdf15, Gfer, Ghr,
Gja5, Glipr2, Glo1, Gmds, Gmfg, Gmpr, Gna12, Gnb1, Gnb3, Gnl3, Gnptab, Gpnmb, Gpr176, Gpr22, Gprasp1, Gpt, Gpt2, Gpx1, Gpx7, Gpx8, Grb14, Grhpr, Grn, Gstk1, Gtpbp2,
Gucd1, Gusb, Gzmm, H2ac12, H2ac4, H2az1, H4c6, Hbegf, Hcn2, Hdac1, Hdac11, Hdac5, Hdhd5, Hdlbp, Hemk1, Herpud1, Hexb, Hfe, Hhatl, Hjv, Hk3, Hmgb2, Hmgn3, Hmgn5, Hmox1,
Hrc, Hsd17b12, Hspd1, Htra1, Hvcn1, Icam1, Idh3a, Ier3, Ier5l, Ifi30, Ifit3, Ifitm2, Ift81, Igf1, Igfbp7, Igsf1, Inhba, Inpp5a, Inpp5e, Inppl1, Ipo13, Irx2, Itga5, Itgb3bp, Ivd,
Ivns1abp, Junb, Kank3, Kcnab2, Kcnip2, Kcnk13, Kcnk3, Kcnv2, Kdelr2, Kdelr3, Kiz, Klf2, Klf9, Klhdc1, Klhl21, Klhl24, Klhl30, Klhl6, Kmt5a, Kyat1, Lamb2, Lamb3, Lamp2, Laptm5, Lat2,
Lcn2, Lcp1, Ldhd, Lgals3, Lgals3bp, Lgals6, Lgals9, Lgmn, Lhfpl2, Lig1, Lima1, Lims2, Litaf, Lman2l, Lmna, Lmtk2, Lox, Loxl1, Loxl2, Lpar1, Lpar6, Lpin1, Lpxn, Lrp12, Lrrc10,
Lrrc14b, Lrrc20, Lrrc39, Lrrc57, Lsmem1, Lsp1, LTO1, Lum, Lxn, Ly86, Ly9, Lynx1, Lysmd4, Lyve1, M6pr, Macrod1, Mad2l1, Maged2, Magix, Man2b1, Mapk14, Mapre2, Marcks, Marcksl1, Mavs,
Mcam, Mcee, Mcf2l, Mcfd2, Mcm4, Mcm5, Mcm6, Mcrip2, Med16, Med25, Medag, Meis1, Meis2, Meox1, Mettl9, Mfap5, Mfsd1, Mgll, Mgrn1, Mif4gd, Miga2, Mkks, Mknk2, Mllt11, Mlxipl,
Mmab, Mmp12, Mmp14, Mmp2, Mmp3, Mnmip1, Mogs, Mov10l1, Mpp1, Mrc1, Mreg, Mrm3, Mrpl4, Mrpl55, Mrps25, Ms4a7, Msn, Mtdh, Mtfp1, Mtor, Mtpn, Mus81, Mvp, Mxra8, Mybpc3,
Myl6, Mylk3, Myo1f, Myocd, Myzap, Naa35, Nacc2, Nans, Nap1l1, Naprt, Ncf4, Nckap1l, Ndufs2, Necap2, Nectin3, Nfil3, Nfix, Nfkbiz, Ngf, Nhlrc1, Nhp2, Niban2, Nifk, Nip7, Nme1,
Nmral1, Nnmt, Nol12, Nomo1, Nop58, Npm1, Npm3, Nprl3, Nrbp2, Nrros, Nt5dc3, Nub1, Nubp1, Nudt5, Nudt6, Nudt8, Nupr1, Nusap1, Nutf2, Ogdh, Olfml1, Olfml3, Oplah, Optn, Orc6,
Osbp2, Osmr, Ostc, Otop1, Oxld1, P2ry1, P2ry13, P2ry6, P3h3, P4ha1, Pabpc1, Pabpc4, Pacrg, Pacsin3, Paip2b, Pamr1, Pank1, Panx1, Paqr9, Pbk, Pcca, Pccb, Pcnt, Pcolce, Pcolce2,
Pcyt2, Pde1a, Pdk2, Pdp2, Perm1, Pex6, Pf4, Pfkfb2, Pfkl, Pfkm, Pfn1, Pgap2, Pgm5, Phkg1, Phlda3, Pick1, Pigo, Pik3ip1, Pink1, Pip4k2a, Pitpnc1, Pla1a, Pla2g12a, Pla2g15, Plac8,
Pld4, Plekhb2, Plekhf1, Plekho2, Plin3, Plin4, Plscr1, Pmm2, Pmp22, Pno1, Pnpla2, Podxl2, Polr2j, Polrmt, Pparg, Ppic, Ppm1k, Ppp1r3c, Ppp2r5c, Ppp2r5d, Ppp3cc, Prc1, Prcp, Prdx1, Prdx4,
Prelid1, Prf1, Prkab1, Prkcb, Prodh, Pros1, Prox1, Prpf19, Prpf38a, Prrc2b, Prxl2a, Psat1, Pskh1, Psma4, Psma5, Psma7, Psmd11, Psmd14, Psmd8, Ptbp1, Ptdss2, Ptgis, Ptn, Ptpn18, Ptpn6,
Ptx3, Pxmp2, Pxylp1, Pygm, Rab11fip3, Rab15, Rab32, Rab3a, Rab5c, Rab7b, Rab8b, Ramp1, Rap1b, Rap1gap2, Rapgef4, Rapsn, Rarb, Rbm3, Rbm38, Rbms3, Rbpms, Rcan2, Rcn3, Rcsd1, Rdm1,
Reep5, Reep6, Renbp, Repin1, Retreg1, Retsat, Rgcc, Rgs10, Rhobtb2, Rhoc, Rhog, Rhot2, Ric8b, Rilpl1, Rmdn3, Rmnd1, Rnase4, Rnf123, Rnf5, Rom1, Rorc, Rpl12, Rpl13a, Rpl19, Rpl3,
Rpl30, Rpl36a, Rpl38, Rpl39, Rpl3l, Rpl7a, Rps16, Rps26, Rps5, Rps6ka1, Rps6ka2, Rps6ka4, Rps7, Rras, Rrbp1, Rreb1, Rrm1, Rsl24d1, Rtl6, Rtn2, Rtn4, Rxrb, Rxrg, S100a11, S100a4,
S100a6, Samd9l, Sash3, Sat1, Scn4b, Scube2, Sdc2, Sdc3, Sdcbp, Sec13, Sec61b, Sec61g, Selenbp1, Selenof, Selplg, Septin9, Serp1, Serpinf1, Serping1, Serpinh1, Sertad1, Sesn1, Sgca, Sgk1, Sh2b1,
Sh3bgrl, Sh3bgrl3, Sh3bp2, Sh3gl1, Sh3gl2, Sh3kbp1, Sh3rf2, Shisa5, Siglecl2, Sirpa, Sirt2, Skap2, Sla, Slamf9, Slc11a1, Slc12a7, Slc15a3, Slc17a7, Slc22a1, Slc22a5, Slc24a3, Slc25a11, Slc25a12, Slc25a19, Slc25a26,
Slc25a38, Slc25a42, Slc25a47, Slc35b1, Slc35b3, Slc40a1, Slc41a3, Slc47a1, Slc48a1, Slc4a3, Slc7a5, Smarcb1, Smim41, Smpd2, Smtn, Snai1, Snai3, Snn, Snrk, Snrpd1, Snrpg, Snx10, Snx2, Snx7, Soat1,
Socs3, Sorbs1, Sort1, Spag5, Sparc, Spast, Spcs3, Spg21, Sphk1, Spic, Spp1, Spr, Sprr1a, Spryd7, Spsb1, Sptb, Sptbn1, Sra1, Sri, Srl, Srm, Srpx, Srpx2, Srrm2, Srsf2,
Sspn, Ssr2, Ssr4, St3gal3, St3gal5, Stab1, Stard10, Stat3, Stradb, Suds3, Sulf1, Svep1, Syngr1, Synpo2l, Tango2, Tbc1d10c, Tbxas1, Tcea3, Tceal8, Tcf15, Tcf21, Tcirg1, Tecr, Tef, Tfrc,
Tgfb2, Tgfbi, Tgfbr1, Tgfbr2, Thbs2, Thg1l, Thrsp, Thy1, Timp1, Timp4, Tipin, Tlr2, Tlr7, Tmbim1, Tmc7, Tmed3, Tmem143, Tmem176b, Tmem205, Tmem43, Tmem50b, Tmem51, Tmem63b, Tmem82, Tmem87a,
Tmem97, Tmod4, Tmprss13, Tmsb10, Tmsb4x, Tnc, Tnfrsf11b, Tnni3k, Tnnt1, Tnxb, Tollip, Top2a, Tpcn1, Tpm1, Tpm3, Tpm4, Trafd1, Trem2, Tril, Trim47, Triqk, Trpc4ap, Tsc2, Tsnax, Tspo,
Tst, Ttc17, Ttc27, Ttc3, Ttll1, Ttn, Tuba1a, Tuba1b, Tubb2b, Tubb6, Tufm, Txlnb, Txndc5, Txnrd2, Tyms, Tyrobp, Uap1l1, Ubap2l, Ube2b, Ube3b, Ubl7, Ubqln4, Uck2, Uhrf1, Ulk2,
Unc45b, Unc93b1, Uqcc1, Usp18, Usp46, Vamp7, Vat1, Vav1, Vcam1, Vdac1, Vegfa, Vegfb, Vim, Vkorc1, Vldlr, Vmp1, Vps29, Vsig4, Wbp1l, Wdr1, Whrn, Wipf1, Wls, Wnk2, Ybx2,
Ywhab, Ywhaz, Zbtb17, Zdhhc7, Zeb2, Zfand2a, Zfhx2, Zfpm1, Zfyve21, Zmiz2, Zmynd11, Zyx

Study: GSE98790
